Set: CPC014 A549 6H-s1120-10.0
Species: Homo sapiens
Database: Enrichr library LINCS L1000 Chem Pert
Set type: genes differentially expressed after treatment with a drug or compound
Resource: https://clue.io/

Up-regulated or higher (70):
- DSTNP2 (DSTN pseudogene 2)
- MT1G (metallothionein 1G)
- ACO2 (aconitase 2)
- LSM14A (LSM14A mRNA processing body assembly factor)
- ARHGAP35 (Rho GTPase activating protein 35)
- CALD1 (caldesmon 1)
- SLC38A7 (solute carrier family 38 member 7)
- COCH (cochlin)
- ITGB5 (integrin subunit beta 5)
- KIAA0509
- MEIS3P1 (Meis homeobox 3 pseudogene 1)
- CIZ1 (CDKN1A interacting zinc finger protein 1)
- P4HTM (prolyl 4-hydroxylase, transmembrane)
- CLTA (clathrin light chain A)
- IFT81 (intraflagellar transport 81)
- NEU2 (neuraminidase 2)
- ZNF783 (zinc finger protein 783)
- KCNJ12 (potassium inwardly rectifying channel subfamily J member 12)
- PPIA (peptidylprolyl isomerase A)
- NR0B1 (nuclear receptor subfamily 0 group B member 1)
- PPFIBP2 (PPFIB scaffold protein 2)
- NPHS1 (NPHS1 adhesion molecule, nephrin)
- PRCP (prolylcarboxypeptidase)
- CNPY3 (canopy FGF signaling regulator 3)
- EN1 (engrailed homeobox 1)
- SLC26A1 (solute carrier family 26 member 1)
- KCNMA1 (potassium calcium-activated channel subfamily M alpha 1)
- MEAK7 (MTOR associated protein MEAK7)
- GCLC (glutamate-cysteine ligase catalytic subunit)
- NPHS2 (NPHS2 stomatin family member, podocin)
- MAP2K2 (mitogen-activated protein kinase kinase 2)
- NTRK2 (neurotrophic receptor tyrosine kinase 2)
- DDX31 (DEAD-box helicase 31)
- APMAP (adipocyte plasma membrane associated protein)
- PDIA5 (protein disulfide isomerase family A member 5)
- NPM1 (nucleophosmin 1)
- CASP6 (caspase 6)
- PAPOLA (poly(A) polymerase alpha)
- NRXN2 (neurexin 2)
- ZNHIT2 (zinc finger HIT-type containing 2)
- P4HA2 (prolyl 4-hydroxylase subunit alpha 2)
- PLCE1 (phospholipase C epsilon 1)
- IFRD1 (interferon related developmental regulator 1)
- ZNHIT6 (zinc finger HIT-type containing 6)
- NBR1 (NBR1 autophagy cargo receptor)
- ARHGAP33 (Rho GTPase activating protein 33)
- ZC3H7B (zinc finger CCCH-type containing 7B)
- ZNF79 (zinc finger protein 79)
- NPR2 (natriuretic peptide receptor 2)
- ITPR1 (inositol 1,4,5-trisphosphate receptor type 1)
- EXT1 (exostosin glycosyltransferase 1)
- CDC45 (cell division cycle 45)
- NOSIP (nitric oxide synthase interacting protein)
- LHCGR (luteinizing hormone/choriogonadotropin receptor)
- ATP5MJ (ATP synthase membrane subunit j)
- NOTCH1 (notch receptor 1)
- ZNF329 (zinc finger protein 329)
- MTMR7 (myotubularin related protein 7)
- ODR4 (odr-4 GPCR localization factor homolog)
- GYG2 (glycogenin 2)
- LAMB4 (laminin subunit beta 4)
- TMT1A (thiol methyltransferase 1A)
- TPI1 (triosephosphate isomerase 1)
- ULK2 (unc-51 like autophagy activating kinase 2)
- CTSE (cathepsin E)
- CCND2 (cyclin D2)
- OPRM1 (opioid receptor mu 1)
- CACNA1I (calcium voltage-gated channel subunit alpha1 I)
- NCR3 (natural cytotoxicity triggering receptor 3)
- NR0B2 (nuclear receptor subfamily 0 group B member 2)

Down-regulated or lower (50):
- AASDHPPT (aminoadipate-semialdehyde dehydrogenase-phosphopantetheinyl transferase)
- ABHD3 (abhydrolase domain containing 3, phospholipase)
- ADCY2 (adenylate cyclase 2)
- ADM (adrenomedullin)
- ALDH4A1 (aldehyde dehydrogenase 4 family member A1)
- AMIGO2 (adhesion molecule with Ig like domain 2)
- APOC4 (apolipoprotein C4)
- ARHGAP25 (Rho GTPase activating protein 25)
- ARHGAP33 (Rho GTPase activating protein 33)
- ARNT2 (aryl hydrocarbon receptor nuclear translocator 2)
- ASGR2 (asialoglycoprotein receptor 2)
- ATP6V1D (ATPase H+ transporting V1 subunit D)
- BTBD3 (BTB domain containing 3)
- CACNA2D2 (calcium voltage-gated channel auxiliary subunit alpha2delta 2)
- CASP3 (caspase 3)
- CCDC15 (coiled-coil domain containing 15)
- CCL18 (C-C motif chemokine ligand 18)
- CCL5 (C-C motif chemokine ligand 5)
- CD7 (CD7 molecule)
- CDKN1C (cyclin dependent kinase inhibitor 1C)
- CETN3 (centrin 3)
- CHRNG (cholinergic receptor nicotinic gamma subunit)
- CLDN14 (claudin 14)
- CLN3 (CLN3 lysosomal/endosomal transmembrane protein, battenin)
- DIDO1 (death inducer-obliterator 1)
- DTNB (dystrobrevin beta)
- FAM131A (family with sequence similarity 131 member A)
- FAM149B1 (family with sequence similarity 149 member B1)
- GAPDH (glyceraldehyde-3-phosphate dehydrogenase)
- GATA3 (GATA binding protein 3)
- GTF3A (general transcription factor IIIA)
- HAMP (hepcidin antimicrobial peptide)
- HBB (hemoglobin subunit beta)
- HSF1 (heat shock transcription factor 1)
- IKBKB (inhibitor of nuclear factor kappa B kinase subunit beta)
- KRT5 (keratin 5)
- KYAT3 (kynurenine aminotransferase 3)
- MTCL1 (microtubule crosslinking factor 1)
- NPBWR2 (neuropeptides B and W receptor 2)
- NRAS (NRAS proto-oncogene, GTPase)
- PGM1 (phosphoglucomutase 1)
- PMP22 (peripheral myelin protein 22)
- PRR15L (proline rich 15 like)
- SASH3 (SAM and SH3 domain containing 3)
- SH3BP5 (SH3 domain binding protein 5)
- TMEM258 (transmembrane protein 258)
- TSPAN4 (tetraspanin 4)
- TSPAN6 (tetraspanin 6)
- UBE2J1 (ubiquitin conjugating enzyme E2 J1)
- ZNF821 (zinc finger protein 821)
